Organism: Homo sapiens
Source: Enrichr library Sciplex Drug Perturbation Signatures 2025
Set type: genes differentially expressed after treatment with a drug or compound
Resource: https://jaspar.elixir.no/

Up-regulated or higher (500):
NEU3, PPIB, RPL13A, WASF2, ZCCHC7, DNAJC6, GRINA, SLC35D4, SET, CORO1C, ABCC4, XPC, FBXO31, CNKSR3, MMP12, TBL1XR1, LNPEP, DCAF6, ARID3A, TMEM59, HBA2, PDPR, MYO1D, FBXO42, ALDH1A2,
ATP13A3, RPS16, ATRX, SLC35E1, GRID1, DIAPH1, TXLNG, PI4KA, CNOT4, THOC2, TTC17, MYO19, NAP1L4, DGCR2, MTHFR, CCNI, SRGN, LRCH1, COG4, SLC27A2, XRN1, CPOX, CAMKMT, CIAO1, SUPT3H,
OAZ1, TMEM273, PPP1R12B, BOD1L1, RPLP1, ABCC1, SLC30A7, HBZ, EVI5, ARFGAP3, AIG1, HSP90B1, USP47, CEP162, TBC1D5, AKAP9, USP54, PGPEP1, TMBIM6, MYO9B, RHOBTB3, DIP2A, ZDHHC5, CD44, GFPT1,
SAMSN1, HIPK2, AARS1, KLHL22, ABL2, FOSL1, CMC2, ATP2B1, SMARCC2, GDF15, ST6GAL1, SLC25A1, RPL18, WDR73, NUCB1, EIF4G3, TJP1, BTBD2, ZNF394, PITPNB, ARHGAP18, CHD1, TAGLN2, TM9SF4, RESF1,
MFGE8, RNF217, PSMD8, ITGB1, ORAI2, KLHL24, SERPINB6, FAM219A, RSF1, BRD4, GARRE1, PLBD2, ITGAV, DENND1A, RPS24, GLG1, DDX23, UBE2H, PCNX4, ASH1L, JUP, KLHDC3, UBE2L3, MTIF2, UBE3A,
BSG, VPS54, ZNF654, HS2ST1, DCTN2, AUH, CALU, MACO1, STRN, TIMP1, RFX7, BAZ1A, ARID4B, KCTD20, N4BP2L2, CLCN3, NMT1, KIAA1586, GTF2F1, SCN9A, CGGBP1, CDC42SE1, TUSC3, TAC4, LMAN2,
MYO1E, LBR, RIOK3, GOLGA2, KIF13B, SNX9, SGMS1, ANKIB1, CFLAR, CALR, COX4I1, SON, NF1, HSPA5, ARIH1, RBM15, ZNF280B, DFFA, NCOA1, PHIP, DNAJC11, TRAM1, RNF24, TRAK1, SDE2,
ZER1, ZNF789, TOP1, PJA2, CRPPA, SYNRG, GIGYF2, LRRC58, PIGC, ACTG1, CARS1, SEPTIN6, ZC3H18, SFTPA2, PSMA4, RTN4, MAP4K3, SDF4, SLC6A8, CMIP, CPPED1, MYO1F, LMAN1, BACH2, COP1,
PIGL, ST3GAL2, GP6, RACK1, RPS4X, PRR12, SRRM2, STK38, ZMYM2, SORBS1, CDR2, SFXN1, TUT4, SLC38A10, RERG, NUP205, GMPR, ZNF207, PRPSAP1, POLE, TBC1D31, ACER3, ATP1B3, IREB2, PTPN4,
ALS2, RRP36, SUGT1, ZNF217, RPLP2, SORT1, CTNNA1, ZNF451, ACD, LPIN1, PCMTD1, PIK3CB, TGOLN2, LAPTM5, RASSF1, RPL29, RPS11, TPX2, ARIH2, SYNJ2, FBXO11, GSR, INVS, CD2AP, KIAA1958,
GOLGA4, HLA-E, ANO6, SENP5, CBR4, LAPTM4B, IARS1, UBE2B, GSPT1, EHBP1, MTDH, EXOC6, CNTNAP2, FAM13A, AGO3, DSCAM, BSDC1, BLTP1, SRMS, ZNF124, AAMDC, STING1, TRPS1, ALKBH5, SSR2,
TNFRSF1B, RCL1, BTBD9, GABRG3, YEATS2, HM13, TMEM87B, STXBP5, ZNF791, RAPGEF1, FTH1, KIAA0319L, MMS22L, PTPRJ, TMEM120B, SCAF11, CST3, SOS2, MBOAT7, SQSTM1, ACTR2, COXFA4, NHP2, NIPBL, PALS1,
PPP2R5E, IFNAR1, ITPKA, STX5, PTBP2, ARID1A, TAOK3, CLPX, P4HA1, TEX15, OSBPL9, IL17RA, SAMD4A, PCDHB16, PPP1R21, TASOR2, UGGT2, GPBP1, THRAP3, SMURF2, XPO1, MINDY3, GAMT, LLGL2, RPS17,
TMEM263, MACF1, ZSCAN12, TUBB, RAB2A, ZDHHC17, DYNC1H1, SYNJ1, FAM193B, CEP350, RTF2, PHF14, MYO18B, LRG1, TMEM33, MFSD11, MAPK8IP3, DYM, AFF4, TM9SF3, TMSB10, EPB41, FTL, RAD23B, RPS6KA3,
SND1, PKN1, CSMD1, ZNF273, EIF2S3, BRPF3, MBNL2, ARHGEF2, GPR108, FBXW11, SEC63, FYN, MRPL13, ATP9B, PPP6C, ANK1, RPS2, DLG1, USP20, PRKAR2A, RPS8, PPP1R15B, CD63, RPL15, PLEKHA2,
G3BP2, RPS9, SEC61A1, RPL3, IL1RAPL1, TLE5, KIDINS220, MLLT10, ATP6V0A1, HBA1, ILRUN, P3H1, RALY, FOXP1, EGFL7, FAM171A1, RAD17, USP33, MAP4, BRWD1, RPSA, ATP1A4, FXYD5, CUX1, TANC2,
RHD, PROS1, RPS6, PROC, EMC3, SSH1, LRIG2, TPCN1, SLC12A2, AHI1, TMEM165, DENND4A, MED15, SACK1A, EPS15, NFAT5, LCOR, NEK1, DIAPH3, ITGA5, USP34, CSNK1A1, KIF1B, PARD3B, ATG7,
RHCE, ADGRL1, TP53BP1, EHMT1, NISCH, SLC25A37, PTPRA, ANKRD28, JAK1, NUP160, MIA3, TPT1, INO80, NDRG1, FNDC3B, PNISR, LRRC8B, RAB11FIP1, ZEB2, SCMH1, KDELR1, RNASET2, GRB2, BCAT1, P4HB,
SUZ12, ACAP2, ZKSCAN1, RAPGEF2, CANX, LARP1, FAM89A, IGF2BP3, APPBP2, PIAS2, SEL1L3, TACC1, COX6A1, ZNF655, NUFIP2, CALN1, QKI, CTCFL, LRCH3, RANGAP1, RSRP1, ANK3, IGFBP4, PDCD6IP, RALA,
EMC10, COPB1, NUMB, SMIM14, BLZF1, PCMT1, SKP1, RNF216, KRIT1, NEB, MBNL1, UBR4, TMEM135, SERINC5, TTC3, H2AC25, CHCHD3, TANGO2, RAP1B, HNRNPK, PTPN18, WIPF2, ARPC2, CLPTM1, RCC1

Down-regulated or lower (499):
AAGAB, ABCC5, ABL1, ACACA, ACBD6, ACIN1, ACSL4, ACSS2, ACTN4, ADAMTS3, ADGRB3, ADGRV1, AFG1L, AFG2A, AGAP3, AGO1, AHCY, AKAP8, ALG13, AMPD3, ANKRD13D, ANLN, ANTXR2, AOPEP, ARB2A,
ARHGAP11B, ARHGAP17, ARID1B, ARL15, ARPC5, ASPM, ATAD2B, ATF7IP2, ATP2A2, ATP5F1B, ATP5MF, ATP6V0A2, ATXN10, AVL9, B4GALT1, BBS4, BCAS3, BCAT2, BCL2L1, BCR, BDP1, BICRAL, BIN3, BLTP2, BMP2K,
BPTF, BRAF, BRCA1, BUD23, BZW2, CABIN1, CAP1, CASP8AP2, CCDC138, CCM2, CCNL2, CCT3, CDC14A, CDC42BPA, CDCA2, CDH12, CENPE, CEP192, CEP57, CEP85, CHD3, CHD4, CHEK2, CKAP5, CLASP2,
CLCN6, CLIP1, CLYBL, CMTM4, COA1, COMMD10, CORO2A, COX8A, CSPP1, CTBP2, CTDSPL2, CWF19L2, CYB5R4, CYTH3, DCAF10, DCAKD, DCHS2, DDIT4, DDX17, DHCR7, DHX37, DIP2B, DIS3L2, DMTF1, DNAJB6,
DNMT3B, DOCK11, DOCK8, DPY19L3, DRC8, E2F3, ECHDC1, ECPAS, EDEM3, EEA1, EGLN1, EIF1, EIF3M, EIF4G1, EIF5B, ELOC, ENOX2, EPRS1, ERCC8, ERI1, ERI3, ERO1A, ESRRB, ETF1, ETV6,
EVL, EWSR1, EXOC4, EZH2, FAF1, FAM117B, FAM120A, FANCD2, FBXO28, FDFT1, FDPS, FGD6, FKBP5, FOXO3, FRRS1, GABPB1, GABRE, GAPDH, GBE1, GDA, GDI2, GEN1, GFM1, GGA2, GMCL1,
GNA12, GNAQ, GOLM2, GOLPH3L, GPHN, GSTP1, GTF2A1, GTF3C2, GTPBP10, H2AZ2, H2BC8, H3C4, HADHA, HDAC7, HIBADH, HMBOX1, HMGCS1, HMMR, HNRNPA1, HNRNPAB, HNRNPC, HNRNPD, HNRNPU, HOMER1, HP1BP3,
HSP90AA1, HSPA8, IDE, IFT88, IKBIP, IMMP2L, INTS7, IPO7, IQGAP1, ITFG1, ITFG2, ITGA2B, ITPK1, ITPR1, ITPRIP, JMJD1C, KANSL1, KAT6B, KDM2A, KDM5B, KHSRP, KIF14, KIF18B, KIF20B, KIF2C,
KIF4A, KIF5B, KLHDC10, KNTC1, KPNB1, KRI1, LARP4B, LDLR, LIMD1, LIMS1, LMBR1, LMNA, LONP1, LRP12, LRP8, LYN, MACC1, MADD, MAML2, MAP3K2, MAP4K4, MAP7, MAPK1, MARCHF3, MARCHF6,
MCAM, MCM7, MCU, MDH2, MDN1, MED12, MED14, MEF2C, MEIS2, METTL15, MGRN1, MICU2, MKI67, MND1, MON2, MORC3, MRPS18B, MRPS27, MUSK, MVD, MYADM, NAA15, NAPEPLD, NASP, NAV1,
NBAS, NCAPD2, NCAPG2, NCOA2, NCOA3, NCOR1, NDC80, NDUFAB1, NDUFAF6, NDUFS1, NDUFS4, NEDD4, NFATC3, NFIA, NFYC, NIBAN1, NKTR, NLK, NLN, NMU, NOC2L, NOL10, NOL4L, NOL9, NOLC1,
NPEPPS, NR6A1, NRDC, NSMAF, NSMCE2, NSRP1, NSUN2, NUBPL, NUDC, NUP107, NUP153, NUP214, NUSAP1, ODF2, OSBPL3, OTUD7B, PAIP2, PAN3, PCBD2, PCCA, PCDH9, PCM1, PCSK7, PDLIM5, PHC3,
PHF3, PHKB, PIP4K2A, PIP5K1A, PITPNA, PKN2, PKP4, PLCL1, PMPCA, POLG2, POLR1B, POLR1E, POLR3E, POM121, PPA2, PPARD, PPM1E, PPM1H, PPP2R5C, PPP4R3A, PPP4R3B, PRELID2, PREPL, PRKAA1, PRKCB,
PRKCSH, PRKDC, PSMA1, PSMD14, PSME4, PTH2R, PTPN1, PTPN7, PUM3, PUS7, PUS7L, PXDN, RAB10, RAB7A, RAD21, RAI1, RANBP10, RANBP9, RARS1, RB1, RBBP4, RBL2, RBM20, RBM28, RBM39,
RBMX, RC3H1, RCC1L, RCSD1, REDIC1, REEP3, RELN, REPS1, RHBDD2, RHOT1, RNF138, RNF38, RNGTT, RORA, RPAP1, RPAP2, RPL10A, RPL19, RPL22, RPL28, RPL5, RPRD2, RPS18, RPS19, RRP1B,
RSBN1L, RTN3, S100PBP, SAP130, SARAF, SCAI, SCAND3, SCAP, SCARB1, SCFD1, SCFD2, SDCCAG8, SENP6, SERPINB9, SF3A3, SFPQ, SGO1, SH3D19, SIRAL2, SLA2, SLC19A1, SLC1A5, SLC20A1, SLC25A12, SLC25A13,
SLC25A21, SLC29A2, SLC44A5, SMC1A, SMC4, SMOC2, SNAP29, SNX3, SORCS1, SOS1, SOX6, SPATA17, SPOP, SPPL3, SPTA1, SPTBN1, SREBF2, SSBP2, SSBP3, ST3GAL3, ST8SIA6, STAT5A, STAT5B, STAU1, STRBP,
SUCO, SUMF2, TAF1, TAF15, TBCK, TBL1X, TCAF1, TCERG1, TCF3, TENM1, TFCP2, TFR2, TGFBR1, TIAM2, TICRR, TMEM116, TNFRSF10A, TNKS, TNPO3, TNRC6B, TOP2B, TPST2, TRAPPC10, TRMT2B, TROAP,
TRPC1, TRRAP, TSC22D2, TSR1, TTC28, TTC7B, TUBGCP2, TXNRD1, TYW1, U2SURP, UBA2, UBA6, UBB, UBE2D3, UBE2G2, UBE3C, UBE4B, UBP1, UBXN7, UCK2, URI1, USP9X, VIM, VPS13A, VPS51,
VRK1, VWA8, WDR76, WTAP, WWOX, XKR3, XPR1, XRCC5, YES1, YIF1B, YTHDC2, YTHDF2, ZBTB11, ZC3H7B, ZCCHC8, ZDHHC14, ZFPM2, ZNF146, ZNF212, ZNF611, ZNF621, ZNF83, ZNRF1, ZRANB3

Set: K562 AG-490 10NM 24H
